# Ligustrazine_A-172

Organism: Homo sapiens
Source: Harmonizome dataset Tahoe Therapeutics Tahoe 100M Perturbation Atlas
Set type: drug perturbation
Association: gene-drug perturbation associations by differential expression of gene following drug perturbation
Measurement: gene expression by RNA-seq

Ligustrazine perturbation in A-172 cell line (Tahoe Therapeutics)

Increased expression (100):
KCNMA1, FBN1, HSPA5, FNDC3B, OGA, SOD2, MT2A, SQSTM1, COL3A1, NAP1L1, TPT1, CALM2, ITGB1, GPC6, KDM3A, COL1A2, ABCA1, HNRNPH1, TNIP1, FMNL2, SBF2, HSP90AB1, PSD3, SERPINE2, STC1,
HSP90AA1, PTMA, NUCKS1, TNFRSF10B, TM4SF1, CAVIN1, ADM, ATP13A3, THBS2, UBC, CD109, GOLGA4, HIVEP2, SH3BP5, DPYSL3, IRF2BP2, IQGAP1, ARRDC3, ZEB1, HNRNPU, NAMPT, ARL6IP1, ELL2, OPTN, EIF1,
BNIP3L, CALM1, MXI1, MARCHF6, RICTOR, HNRNPA2B1, IFIH1, NDRG1, SPTBN1, SLC22A23, TOP2A, ESYT2, WDFY1, SSBP2, EGLN1, HELZ, SCD, TMOD1, WTAP, DLG1, HSP90B1, NAV2, ADAM17, ANXA2, ANKRD12,
CYLD, FNIP1, C1GALT1, SERINC1, LUC7L3, HUWE1, FHIP1A, RPL12, TNFAIP2, TRA2A, DDIT4, NEFL, ATP2C1, ZNF292, XPO1, CLU, PJA2, MATR3, MAP3K2, PCGF5, ITSN2, ANKRD33B, MTR, NPM1, KIAA1217

Decreased expression (100):
IGFBP3, VIM, SPARC, ADAMTS6, COL5A1, CDH13, FN1, KCNQ5, MAP1B, NAV1, CACNA2D3, SERPINE1, SUCNR1, TMSB10, PODXL, SLC39A11, EGFR, DCLK2, COL8A1, ABI3BP, EFNA5, TPM1, P4HB, CUX1, MX2,
LOX, PKM, GAPDH, DGKG, DKK1, TIMP2, RSAD2, FLT1, MEIS2, RUNX1, DIRAS3, LOC112694756, PTPN14, VEGFC, PLXNA2, SORBS2, PRSS23, BSG, PLAT, BMPR2, FMN2, PCDH7, RPS6KA2, AKAP12, ITGA3,
CYTH3, RNF213, PBX3, CD99, IFITM1, TAGLN2, COL5A2, S100A6, TENM3, SRPK2, SLC38A1, MRPS6, TPM4, TNS3, CALR, SIPA1L3, PFN1, SPDL1, POTEF, MBNL1, GSE1, S100A10, CEP112, KRT81, PEA15,
LDLRAD4, LRRFIP1, DOCK5, MSN, MSI2, RIGI, MAPKAP1, F3, ALCAM, MAP4K4, PITPNC1, DHRSX, IFI27, NCOR2, SDCCAG8, ACER3, AXL, HLA-B, CDK6, SASH1, OASL, PTPN12, PDE4D, MARCKS, IL7R
